Gene set: BRD-A25775766_Securinine_PC3_24.0_h_10.0_um
Species: Homo sapiens
Database: Harmonizome dataset LINCS L1000 CMAP Signatures of Differentially Expressed Genes for Small Molecules
Set type: small molecule perturbation
Association: gene-small molecule associations by differential expression of gene following small molecule perturbation
Measurement: gene expression by L1000 assay

Increased expression (17):
- 1060P11.3
- ACKR3 (atypical chemokine receptor 3)
- ADM (adrenomedullin)
- BIRC3 (baculoviral IAP repeat containing 3)
- CXCL8 (C-X-C motif chemokine ligand 8)
- ENO2 (enolase 2)
- HMOX1 (heme oxygenase 1)
- IGFBP3 (insulin like growth factor binding protein 3)
- LOX (lysyl oxidase)
- P4HA1 (prolyl 4-hydroxylase subunit alpha 1)
- PHLDA2 (pleckstrin homology like domain family A member 2)
- PI3 (peptidase inhibitor 3)
- S100A7 (S100 calcium binding protein A7)
- SLC12A2 (solute carrier family 12 member 2)
- SLC39A14 (solute carrier family 39 member 14)
- STC1 (stanniocalcin 1)
- TXNRD1 (thioredoxin reductase 1)

Decreased expression (22):
LUM SELENOP FMO2 PLAAT4 ZBTB16 CFI NID1 RPS6KA2 IGFBP7 G0S2 NFIB WFDC2 CTSG CAV2 LXN HNMT SRGN SPARC TACSTD2 COL3A1 HCP5 ARHGAP29
